# CPC002 PC3 24H-cy 208-243-10.0

Organism: Homo sapiens
Source: Enrichr library LINCS L1000 Chem Pert
Set type: genes differentially expressed after treatment with a drug or compound
Resource: https://clue.io/

Up-regulated or higher (14):
JADE2, ATF1, KDM3A, ANGPT2, KLK8, GMFB, CEP97, ARHGAP28, DHRS12, AMDHD2, HNRNPH3, EPRS1, AKAP13, KCND3

Down-regulated or lower (21):
AKR1C1, ARHGAP25, CALU, CCND1, CROCCP3, DLEC1, DNAJC4, ESRRA, GNAQ, MBNL1, SLC5A6, TLE1, ZDHHC6, ZNF787, ZNF93, ZNHIT1, ZRSR2, ZSCAN12, ZSCAN16, ZYX, ZZEF1
